Ethanol-3000 mg/kg in Saline-Rat-Kidney-0.25d
Rattus norvegicus, Enrichr library DrugMatrix

Set type: genes differentially expressed in rat or human cells and tissues after a compound
Resource: https://ntp.niehs.nih.gov/drugmatrix/

Up-regulated or higher (301):
Sert1 Ppp1cb Atp5mf Sdcbp Eef1b2 Bdh2 Psenen Ilk Ivns1abp Rbis Eif3h Sik1 Jmjd1c Gpc4 Bcap31 Hsd17b10 Ppp1r36 Atg12 Stt3b Sult1c2a Zc3h15-ps3 Gabarap Ubl3 Fth1 Mrpl41
Mat2b Msl2 L3hypdh Atp6v0b Defb1 Nfe2l2 Ran Banf1 Rab5if Erlin1 Vegfa Inhbe Ptgds Clpx Hypk Apoa1 Ppfibp1 Fzd5 Pcca Ybx1 Faap24 Bpnt1 Pgcka1 Mif Gbe1
Psmd2 Uqcrh Txn1 Ankrd13c Utp3 Nat8f3 Cyp2e1 Baat Gldc Rpl32 Rin2 As3mt Rpl35a Hnrnpk Col4a5 Emc3 Ppp2cb Popdc2 Pdcd2 Hmgb1 Pck1 Mdh2 Hrg Slc9a3 Rps3a
Eif4a1 Tmem11 Adora3 Wfdc2 Pfdn5 Txnip Hmga2 Src Dcxr Rbm3 Dars1 Tmem150a Rai14 Os9 Zfp36 Chpt1 S100a4 Vmp1 Usp2 Nsdhl Nipsnap1 Ndufs2 Nrep Tomm20 Btg2
Tns1 Pcbp1 Zfp638 Dapk1 Etnk1 Per1 Hspe1 LOC690109 Mgat3 Tgoln2 Pabir1 Commd6 Bach1 Krcc1 Ndufs6 Enpep Ythdf3 Crem Mag Hif1a Clta Tpm2 Ibsp Rpl29 Zfp746
Cct2 Churc1 Kmt2b Pon2 Glod5 Capn15 Emcn Scn4a Esd Psme1 Pcbp4 Fcho2 Pklr Vps72 Cfl1 Herpud1 Lsm10 Rps8 Nlgn2 Park7 Brox Atf3 Umod Trak1 Atp5f1a
Tmem252 Ewsr1 Chd1l Plrg1 Luc7l2 Pts Pdcd6ip Lypla1 Dhx38 Pecr Pld2 Nop10 Timm10 Ywhae Mtss1 Cebpd Aldh6a1 Ndel1 Fam120a Slc4a4 Tacr1 Rilpl2 Chst10 G6pc1 Glul
Rnf128 Pfdn2 Anxa1 Chchd3 Ezr Zwint Trpm7 Etfb Gk Kiaa1191 Tmem248 Tsc22d3 Tceal9 Cmbl Echdc2 Slc38a2 Plaat3 Smad5 Son Arf4 Clp1 Tfam Ndufb7 Immt Gnpnat1
Tnc Rtcb Chdh Wbp1l Selenoh Eif2s2 Pitrm1 Farsb Flna Mrps5 Mtus1 Ciao2b Tarbp2 Ugp2 Mgp Lmcd1 Brk1 Hspa8 Fos G6pd Cstb Rps20 Araf Cxcl10 Id2
Hdip1 Kgd4 Kdelr2 Dusp11 Myh9 Ddx27 Rps17 Rps7-ps20 Amfr Rps5 Zfp36l2 Qki Dnaja2 Dyrk2 Fam111a Irf2bpl Trappc2 Psmb4 Atp1b1 Diaph1 Glrx3 Vdac2 Rbm18 Hopx Uba2
Acaa2 Ccn2 Kank1 Anpep Rbp1 Mef2a Aadat Klf6 Tmed7 Plpbp Tm9sf2 Ndufv2 Rbbp7 Ccl2 Lrpprc Krt7 Hao2 Napa C10h5orf15 Rida Cdv3l1 Cisd1 Tpt1 Rreb1 Tceal8
Nme2 Ripk4 Apoo Nptxr Rpl13a Ifrd1 Hdac6 Cdc50a Hadhb Smndc1 UGT1A6 Rmdn1 Cic Memo1 Sorbs1 Ndufb5 Calb1 Irak2 Rps19 Auh Ghdc Psma2 Bag3 Mmp2 Mtrf1l
C5h1orf210

Down-regulated or lower (299):
Fuom, Mrpl28, Ccdc47, Uso1, Rpl10, Klk1b3, Ndrg1, Slc3a1, Gc, Cdo1, Eif5, Timm17b, Prdx1, Mrps24, Naxe, Ldha, Psmd4, Selenop, Tuba1b, Ndufb8, Cnn3, Pole4, Dohh, Haao, Slc25a3,
Upb1, Pdk2, Pkig, Npm1, Atp6v1a, Fah, Csad, Crym, Tmem147, Ddc, Mtarc2, Setd3, Rpl10a, Ap2m1, Tatdn2, Coa5, Cdc42, Pcyt1a, Ctsd, Cbr4, Aspg, Rnf5, Scoc, Bcas2, Lamp2,
Camk1, Tspan8, Rab29, Cltrn, Cndp1, Gdi2, Fmo3, Atp5pb, Ethe1, Ppp2ca, Akr1a1, Sod2, Cox7a2l, Adi1, Epcam, Ttc1, Tpm4, Mrfap1, Hipk1, Sccpdh, Rab3ip, Nudt16l1, Acads, Dstn, Cycs,
Trim2, Gamt, Acaa1b, Cln6, Alb, Taldo1, Bkgd, Ephx1, RGD1564906, Pdzk1ip1, LOC302085, Zeb1, Prodh2, Casr, Odc1, Slc37a4, Psmg1, Idh3g, Tmem256, Ppp1cc, Hikeshi, Atp5mc1, Igfbp5, Rnpep, Hmgn1,
Hprt1, Apoe, Sft2d2, Rps11, Slc22a18, Tmbim6, Atg101, Ces1c, Cox19, P4hb, Erp29, Tff3, Coprs, Serping1, Khk, Proc, Degs1, RT1-Da, Plekha1, Canx, Anxa5, Guk1, Ephx2, Dcn, Atp5mc3,
Rpl12, Bsg, Vps29, Eps8l2, Cisd3, Psph, LOC103690178, Sf3b2, Phb2, Mrpl17, Uap1l1, Msrb1, Psmb7, Srsf11, Slc6a18, Wbp2, Pgrmc1, Dao, Psma1, Slc22a1, Fahd2a, Trappc6a, Cth, Anp32a, Tprg1l,
Rps15, Pccb, Ciapin1, Eef2, Nubp1, Slco1a1, Fbxw11, Ndufb10, Nedd8, Lamp1, Hnmt, Selenbp1, Ggh, Gpx3, Use1, Spp2, Cpq, Psmb3, Sephs1, Mpc1, Pdia3, Cops9, Snw1, Atp1b3, Dram2,
H1f0, Oplah, Mrps23, Kifc1, Cyb5a, Gclm, Cuta, Me1, Rab11b, Rarres2, Akr7a3, Cox5a, Cse1l, Manba, Nit1, Gnmt, Serp1, Atp5mc2, Dpp7, Acadl, Macrod1, Trir, C18h18orf32, Scnm1, Abhd14b,
Prdx2, Psma4, Ndufa5, Samm50, Slc22a2, Lamtor1, Emc10, Acyp1, Sod1, Comt, Pbld1, Commd8, Ube2b, Sparc, Acss2, Cd74, Slc27a2, Hddc3, Atp6v1c1, Spp1, Rack1, Slc22a12, Pgap6, Acsm2, Id3,
Lias, Hpn, Srsf5, Zfp36l1, Pyroxd2, Plekhb2, Gatm, Isoc2b, Bola1, Tcp1, Exosc4, Amacr, Cavin3, Copb2, Osgin1, Dnpep, Prph, Slc31a2, Fh, Tagln2, Sdhb, Echs1, Agxt2, Cd63, Dmgdh,
Mrps33, Mpnd, Iah1, Gstm1, Gsta3, Tmem218, Ubqln1, Adprs, Plac8, Thnsl2, Apcs, Ndufs7, Tmem176a, PTHR1, Cela1, Gsta2, Timm23, Espn, Gstp1, Itm2c, Ssr2, Rnf10, Ptcd3, Atp5f1d, Pttg1ip, Gng13,
Fahd1, Apoc1, Tst, Fbp1, Maf1, Atp5po, Fxyd2, Fmo1, Nek7, Tmem14c, Retsat, Folr1, Cbs, Decr1, Rraga, Lrpap1, Rab17, Gstt3, Fbln5, Grpel1, Swi5, Mbd3, Wdfy1
